Gene list: GPR62 knockdown 96h HT29
Species: Homo sapiens
Database: Enrichr library L1000 Kinase and GPCR Perturbations
Set type: genes differentially expressed after knockdown, knockout, mutation or overexpression of the named gene
Resource: https://clue.io/

Up-regulated or higher (300):
OCLN, PPP1R3D, PTPN6, HLF, TMEM238L, MMP25, CYP7A1, GAB1, TBC1D22B, ZNF711, MAP3K9, ARCN1, LUC7L3, DNAJC3, SEC24D, PPIE, FOXC1, TREH, HUNK, IFNA1, KIF3C, BIRC2, INPP4A, PDGFA, TMLHE,
LIMS2, GFOD1, CRIPT, CCDC88C, TAP2, LLPH, SPTLC2, NPDC1, HSPE1, HNRNPH1, RELB, LPAR4, DOCK6, NR3C1, RPL24, CHST11, NABP1, PMPCB, OSTM1, C19orf53, CHRNA10, TNFRSF9, KIF1C, TGFB1I1, FAM107A,
TRMO, HNRNPA0, ENPP4, KYAT1, CTNNA3, CMKLR2, KLF4, UBR4, HTR1A, LY9, SEC61B, SLC6A2, RRAGD, C2CD2, ARHGEF10, CCNT2, DUSP14, SBNO2, PEX16, MAPKAPK2, PML, ERF, METTL8, ERO1A, GCGR,
TRIM27, IKZF5, EIF4H, GIGYF2, SLC39A6, ELK1, FBXW11, CSAD, TJP1, F3, SNCG, TEX28, MAMLD1, SH3BP2, LIPG, JRKL, PSD, PRELID3B, FGF8, ZBTB6, ZNHIT6, ZFAND3, FAM8A1, TRBC2, LAG3,
ITGB4, STUM, IGLV1-40, FLI1, GAPDH, FAM224A, OGT, TDP1, WDR12, FAF2, SH3GLB1, MDFIC, VEGFC, RXRG, KAZALD1, RFC1, TAOK2, LRP10, HNRNPK, LZTS1, KLF5, ATRAID, H1-1, CDK17, SDHB,
OAZ3, UNC5B, BTRC, PRKCG, KCNQ1, IRS4, BIRC3, LILRA6, EEF1AKMT2, BUB3, COLGALT2, CPLX2, GTF3C4, CXCL14, GRIK1, FNBP4, ZNF227, BRD3, ATOX1, ZSCAN32, ST3GAL5, LDHC, SLC35A5, RPS26, GOLGA8H,
NPC1, TM4SF20, PRKD1, MAPRE3, RPRD1A, SLC27A5, GUK1, FIP1L1, TRMT112, ZER1, ADARB2, TPRA1, CXCL5, CBX2, STK32B, KLF6, LBR, ZCCHC14, MINPP1, PHF20L1, HOXA6, ZBED8, IFNGR1, DENND5A, SLC10A1,
DES, HOMER2, TRMT11, KLRC3, HLA-C, DONSON, TUBA1B, PTPRC, PHLPP1, CNTLN, FBXL5, KCNC3, NUCB2, COX8A, PKNOX1, SLPI, PDCD1, APPBP2, MCM9, CLSTN1, WDCP, CHRNE, CRX, SLC25A44, R3HCC1L,
SRGAP2, YIPF1, USP24, TNNT2, SERPINB10, ITGB5, HOXA4, CALCB, QKI, FBXO22, PRKDC, SPTBN1, RPN1, SNHG20, TGM2, CYP2R1, LAMA5, ACTG1, NMUR1, LDLRAP1, VPS26A, GAS8-AS1, SMARCA4, PLEK2, POU6F1,
LILRA3, HPR, OBSCN, SPINT2, ECE1, KLHDC2, RAB6A, MRGBP, AVEN, ADD1, ACSM1, YARS1, B4GALT1, H2AC13, KCNC1, GDF5, TOPORS, SP1, CHRDL1, UNC13A, OR7A17, CDC42EP1, ITGB8, ASPSCR1, TRPC4AP,
LYN, H2BC4, ABHD18, CCT6B, CNOT6, S1PR1, METRN, ABTB2, CAMKMT, TRIO, RAG1, P4HA1, N4BP3, MED17, DTNB, DDX21, PLCE1, TSPAN1, TRPV1, NLK, LUZP2, PNN, ANXA5, GTF2F2, RHOA,
P4HA2, HIF3A, SETBP1, MAP1LC3C, STAT5B, FLJ11292, GLUD1, RELN, IGSF1, MAX, CNOT8, CLTC, DBF4, FKBP2, RTEL1, SLC9A7, SPATA31C2, SIK2, UTP14C, GPX7, CNGB3, ATP5MC2, KPNA1, LRIT1, CAPRIN2

Down-regulated or lower (300):
ABCC1, ACKR2, ADTRP, AFF4, AGGF1, AGO1, ALX3, ANXA11, ANXA13, AP3M2, ARHGDIA, ARHGEF15, ARMCX4, ASPM, ATG5, AVPR1A, AZIN1, B3GAT3, BAG6, BAGE, BAIAP2L2, BCAM, BET1L, BICD1, BNIP3,
BTBD2, BTN2A3P, C1QA, CABIN1, CACNA1H, CAPN10, CAT, CBFA2T2, CBX8, CD28, CD2AP, CD4, CD68, CENPM, CFAP44, CHAT, CLEC3B, CLEC4E, CLEC4M, CLN6, CLSTN3, CLTCL1, CNTNAP2, COPS7B, CPA3,
CPEB1, CPSF1, CREB1, CRHR1, CRHR2, CRYBB1, CSF3, CSTF2, CUL3, DDX43, DNASE1L2, DNM1L, DOHH, DOK5, DPEP2, DSCC1, DSCR4, DUSP21, ECHDC3, EFCAB14, EGR4, EIF1, EPHA5, EPO, EPS8L3,
ERC2, FAM32A, FAN1, FASTK, FBXL18, FCER1G, FETUB, FEZF2, FKBP8, FLJ11710, FN1, FOXA2, FSTL4, FTL, FZR1, GABARAPL3, GATC, GDI1, GHRHR, GINS1, GIPR, GLRA2, GLS2, GNAT1, GPATCH3,
GPR27, GPR3, GPR31, GSPT2, GSTCD, GSTT2, GSTZ1, GYPE, H2BC15, HADH, HCFC1, HCG4, HCG4B, HCG9, HDAC7, HEPH, HFE, HHLA1, HMGB3P1, HMGXB4, HOXB8, HOXC8, HTR1D, HTR7P1, IAPP,
IFNAR1, KCNC4, KCNE2, KHDC4, KIAA0509, KIAA0930, KIAA1614, KIR2DL1, KIR2DL3, KLK14, KNOP1, LDAH, LIN28A, LOC100131825, LOC100272228, LOC389906, LOC440792, LRCH3, LRP12, LSM5, LYPLA2P1, MAG, MAGEH1, MAP2K7, MAPK11,
MEAK7, MEP1B, MIA2, MLH1, MLYCD, MOCS1, MOGAT2, MPC2, MPPED1, MRM1, MRM2, MRNIP, MROH9, MS4A6A, MTOR, MTSS2, MYO1A, MYO3A, MZT2A, NAT1, NCR2, NDE1, NFKBIL1, NHLH2, NIPSNAP1,
NIT1, NKX2-5, NLRP2, NPFFR1, NR2E3, OMP, OR10H2, OR1D2, OR2C1, OR2F1, OTOF, PACS1, PAPOLA, PCDHA2, PDE6A, PDPR, PGRMC2, PHTF2, PITX3, PLCH1, PNLIPRP2, PNPLA3, POLE, POU4F3, PPIEL,
PPIL6, PPP1R11, PPP2R5C, PRDM14, PRIM2, PRPSAP2, PRR13, PRR34, PRSS53, PSG9, PSMC1, PSMC5, PTK7, PTPRO, RASSF9, RBPJL, REEP2, RFC4, RFWD3, RGS6, RNF17, RNPS1, RPL12, RPL15, RPL18,
RPL27, RPL29, RPS12, RPS24, RPS3A, RPS6, RPS9, RRP1, RSPH6A, RWDD2A, SAG, SARDH, SEC14L4, SELENOT, SHPK, SIGLEC9, SIRT4, SLC22A4, SLC25A1, SLC25A17, SLC28A2, SLC38A3, SLC5A6, SLC5A7, SLC6A3,
SLC6A4, SLCO1B1, SMIM2, SMUG1, SNTB2, SOX18, SPIDR, SPIN2A, ST14, STAMBP, STK11, SYNPO, TAS2R3, TEX13A, TFAP4, TFE3, TFEC, TFRC, TGFA, TLL2, TM4SF5, TMEM109, TPT1, TRGV5, TRIM46,
TRIP11, TRPA1, UBE2L3, UPK3B, USP49, VAMP5, VPS16, VWA7, WDR62, WIZ, XRCC3, YME1L1, ZCCHC10, ZFTRAF1, ZMAT4, ZNF16, ZNF287, ZNF3, ZNF44, ZNF484, ZNF551, ZNF675, ZNF74, ZNF813, ZWINT
